Set: Ixazomib citrate_NCI-H2030
Species: Homo sapiens
Database: Harmonizome dataset Tahoe Therapeutics Tahoe 100M Perturbation Atlas
Description: Ixazomib citrate perturbation in NCI-H2030 cell line (Tahoe Therapeutics)
Set type: drug perturbation
Association: gene-drug perturbation associations by differential expression of gene following drug perturbation
Measurement: gene expression by RNA-seq

Increased expression (100):
HSP90AB1 HSPA8 PPP3CA HSP90AA1 UBC HSPA1B HSPA1A KTN1 PDIA6 ERRFI1 TPM3 EEF1G BRD2 FTL PSMD11 PNN NPM1 PPP1R15A APLP2 KIF1B RPS3 MSN ARPP19 HYOU1 PSMC6
PPP2R2A EIF3E MYH9 TMA7 PSMD14 MAP1LC3B DYNC1H1 PSME4 YTHDC1 HSPD1 PSMD2 HDGF DNAJB1 COPA RPL14 RBM25 HADHA UBQLN1 HSPB1 PSMA7 MTHFD2 CASC3 SFTPA2 MYL6 TIAL1
EIF5AL1 RPL3 HNRNPDL TLN1 CCNL1 UBR5 IWS1 ZFP36 PRP4K POTEF SRRM1 HSPA4 BNIP3L RPS18 BCLAF1 TMF1 RBM12 PSMA3 GDI2 SRP54 VCP DAXX ELOVL5 PPIA FYTTD1
CHD1 USP36 BHLHE40 PSMA5 DDIT4 H1-2 DNAJC2 TSR1 DHX15 HNRNPR DNAJC7 NCKAP1 RPS2 MMADHC COPS2 SCAF4 CLU ZFP36L1 EIF3A HNRNPA1 EIF4G2 TCP1 BCAP31 CHORDC1 TAPBP

Decreased expression (100):
MT2A, PDE4D, GAPDH, ROBO2, TMSB10, GRAMD1B, VIM, TXNRD1, THSD4, PM20D1, PITPNC1, TFPI2, TM4SF1, FNDC3B, BICC1, FTH1, WWOX, ASPH, RPLP1, SVIL, ERO1A, SEMA3C, S100A6, IGF2, RAD51B,
YWHAZ, RPL23, ACTG1, DOCK4, CSGALNACT1, EFNA5, CYP1B1, SEMA3A, TBC1D8, OSMR, BIRC3, MAML3, NQO1, NEGR1, IMMP2L, BASP1, TPT1, TOP2A, RERE, USP34, SIPA1L1, CMIP, RPS24, VPS13B, SRGAP1,
TTC28, GLIS3, RAD21, TFPI, ANXA2, PTMA, AHR, PKM, LANCL1, IER3, RPL19, NHSL1, KYNU, COXFA4L3, NNMT, BABAM2, SAMD4A, NRG1, S100A10, CAVIN1, ITGB1, EIF1, MAP3K20, MYOF, PLOD2,
NTN4, MTHFD1L, STC1, IGF1R, MKLN1, GNAS, PABPC1, DST, ALCAM, LDHA, NCOA7, RPS25, ASAP1, PTPRM, HMGB1, EDIL3, CALM2, FOXP1, RPL35A, SLC38A2, ZNF292, AHNAK, ANKRD11, MYL12B, LMNA
